# sulfamethoxazole-2296

Organism: Homo sapiens
Source: Harmonizome dataset CMAP Signatures of Differentially Expressed Genes for Small Molecules
Set type: small molecule perturbation
Association: gene-small molecule associations by differential expression of gene following small molecule perturbation
Measurement: gene expression by microarray

Increased expression (99):
ACACB, ADD2, AFDN-DT, APLP1, ARHGEF28, ATG10, BDNF, BMP6, BORCS6, CAVIN1, CCDC57, CHN2, CLEC4E, CMKLR2, COBLL1, CPVL, CTDNEP1, DAAM2, DGAT1, DLC1, DTNB, DTX2, DUX1, DVL3, EFNB3,
EN1, ERCC2, ETV4, FKBP10, FUT3, FZD5, GAS7, GFOD3P, GK2, GPM6B, GPR153, GUK1, HDAC5, HECW1, IFI35, IRF2BP1, KCNK10, KCTD17, KREMEN2, LAMP1, LEFTY2, LOC157562, LOX, LRRC61, LRRTM2,
MAST2, MEAK7, MST1L, MTSS2, MUC5AC, MYL4, NALF1, NFKBIB, NPBWR2, NPR1, PCDH1, PDE6C, PIGN, PKNOX2, PLXNB3, POMT2, PSAT1, PTGER2, PTPRCAP, PXN, RELN, RGS12, RNF126P1, S100A8, SAMD4A,
SAYSD1, SERPINE2, SFTPD, SHISAL1, SIRT4, SLC17A2, STXBP6, TBC1D2, TBXA2R, TCHH, TLN1, TNRC6B, TPMT, TRPM1, TSBP1, TSC22D4, TSHR, TUBA4B, UNC93A, UTRN, VAMP2, WHRN, ZER1, ZZEF1

Decreased expression (99):
APH1A, PDK1, STK4, CBX8, EIF2S3, NPIPB3, ZNF675, EMSY, TANC2, SRPX, TAF4B, BAG4, GINS4, PRELID3A, IPO8, ARRB1, SPRYD7, ZNF365, PCDHGB5, TNFRSF12A, PSENEN, GATC, TBL1XR1, FKBP5, HP1BP3,
FKBP14, CENPO, C21orf91, ZC3H12A, ARSB, POLH, RNFT1, PCDHA6, OSMR, KCNN2, IRAK4, TMEM230, ZNF652, SLC16A7, BCL11B, PEX26, FBXO31, C14orf93, MED18, GTF2I, MAGOH, VPS50, ALOX12P2, ZSCAN31, SGPP1,
CCDC6, LSM14B, GNA13, USB1, BRIP1, RIBC2, METTL16, ASH1L, H1-3, SCN1B, SIRAL2, PIM2, ANKFY1, SEMA7A, TESC, MPDU1, ERCC4, ARHGEF1, ALG12, ZBTB25, FOXI1, C5AR2, ZBTB6, STAG3L4, B3GNT1,
SH3GLB2, PLEKHO2, SP1, MUC3A, SYTL2, KMT5A, DBNDD1, CEP162, ACSL4, EIF5A2, EML4, MBTD1, TIMM50, GNL3LP1, AFAP1, USP27X, SUZ12P1, IFT22, EHMT1, BAX, GPHN, EEF2KMT, F3, MTNAP1
